# BRD-K19295594_-666_HA1E_6.0_h_11.1_um

Organism: Homo sapiens
Source: Harmonizome dataset LINCS L1000 CMAP Signatures of Differentially Expressed Genes for Small Molecules
Set type: small molecule perturbation
Association: gene-small molecule associations by differential expression of gene following small molecule perturbation
Measurement: gene expression by L1000 assay

Increased expression (86):
1060P11.3 AARS1 ABCB6 ADAM10 ADM AK4 APOD ARHGEF2 ASNS ATF4 BBX BHLHE40 BNIP3 BNIP3L CBS CEBPB CHIC2 CTH DARS1 DDIT3 DDIT4 EDN1 EGR3 ENO2 FAM13A
FEZ1 FLNB FOLR1 GADD45A GADD45B GALNT12 GDF15 GPI HERPUD1 HILPDA HK2 ISG20 JCHAIN KCNJ15 KLF10 LGALS8 MAFF MT1E MT1F MT1G MT1X MTHFD2 MUC4 MXI1 MYC
NDRG1 NFIL3 NUPR1 OXSR1 P4HA1 PCK2 PDK1 PFKP PGK1 PGM1 PHGDH PMAIP1 PROM1 PSAT1 RALGDS RHOB RNASET2 SARS1 SH3YL1 SIK1 SLC16A3 SLC1A4 SLC2A1 SLC2A3 SLC6A8
SPAG4 STC2 TGFA TLCD3A TNIP1 TSC22D3 TXNIP VEGFA VLDLR XBP1 ZNF395

Decreased expression (28):
AURKA, BASP1, CCNA2, CCNF, CPA3, CYTH1, GJA1, H3-3B, HOXA10, HOXA5, HSPA1A, JPT1, KPNA2, MECOM, MEIS1, MRPL58, MRPS7, NUP85, PBX1, PRKCA, SELENOP, SUMO2, TARP, TCEAL9, TCF4,
TIPARP, TM4SF1, UBE2C
